Rest Co-Repressor Rcor2 Callosal GSE118751 1
Mus musculus, Enrichr library RNAseq Automatic GEO Signatures Mouse

Study: GSE118751
Set type: genes differentially expressed between conditions of a GEO RNA-seq study

Up-regulated or higher (250):
Acads Adamts4 Adamts9 Add3 Akap13 Aldoc Alpk1 Antxr1 Apcdd1 Hap1 Arid5b Arvcf Ascl1 Axin2 Bbx BC002163 Boc Ca14 Cacna1g Caskin2 Cav1 Cbx2 Ccdc8 Cckar Ccna2
Cdc25b Cdca7 Cdon Cdt1 Cemip2 Cenpe Chek1 Chn2 Clspn Clu Col4a6 Crabp2 Crb2 Crocc Cyp26b1 Cyp39a1 Cyp4f13 Dach1 Dennd1c Dhx32 Dkk3 Dlgap5 Dll1 Dmrt1 Dmrta1
Dmrta2 Doc2b Dock6 Dtl Dtx3l Dtx4 E130308A19Rik E2f2 Emilin2 Ephb4 Ermard Evc Eya2 Fbln1 Fen1 Fgd6 Fgfr3 Fhl1 Fkbp10 Flnc Fndc3c1 Frem1 Frzb Fstl1 Fzd9
Galnt7 Gas1 Gja1 Gm12099 Gm14760 Gm20474 Gm43096 Gm5089 Gnai2 Gpsm2 Grb10 Gsap Gsta4 Gvin1 H2-Ab1 H2ac13 H2bc18 H3c11 H3c13 H3c15 H3c6 H3c7 H3c8 H4c1 H4c3
H4c4 Has2 Hdac1-ps Hells Heph Hes5 Hey1 Hey2 Hmcn1 Hmga1 Hspg2 Id4 Ifit2 Ildr2 Inava Isoc1 Itga6 Itpkb Jam3 Kcng1 Kif20b Kif2c Kif4 Kifc1 Klhl13
Lama1 Lama5 Laptm4b Lfng Lhx9 Limd1 Loxl1 Lrp4 Lsr Man2b2 Map3k20 Marveld3 Mast4 Mccc1 Mcm10 Mcm2 Mcm3 Mcm5 Mcm6 Megf10 Melk Mfap2 Minar2 Mis18bp1 Mpdz
Msrb3 Mybpc1 Myo10 Nde1 Neurog1 Neurog2 Nfatc4 Nfic Niban1 Notch1 Notch3 Nptx2 Nr4a2 Nrarp Nxn Palld Pappa2 Pclaf Pcsk6 Pde5a Pdpn Peg12 Phactr4 Phldb2 Plch1
Plekha7 Plin3 Plpp2 Prc1 Prmt2ip Prom1 Prox1 Prtg Tns1 Rbl1 Rcn3 Reck Rftn2 Rfx4 Rhbdl3 Rhoc Rassf4 Rorc Rpl36a-ps1 Rps18 Rps28 Rragd Rrm1 Rrm2 Rspo1
Rtkn S100pbp Sall2 Serpinh1 Shmt1 Shroom3 Skap1 Slc12a7 Rfc1 Slit2 Smad3 Smo Snx33 Sox2 Sox3 Sp8 Spag5 Spart Sstr3 Stat5b Stk26 Suclg2 Syce2 Sypl2 Tacr3
Tagap1 Tagln2 Tead2 Tead3 Tgif1 Tgif2 Timeless Tmem132c Tmem164 Tmpo Tpbg Tril Tuba1c Ubxn2a Ucp2 Uhrf1 Vcam1 Vgll4 Wdhd1 Wdr76 Zdbf2 Zfp217 Zfp36l1 Zfp516 Zfp536

Down-regulated or lower (250):
9330159F19Rik, Acap3, Actl6b, Adcy1, Add2, Agtpbp1, Alas2, Aldh1l2, Amer3, Ank1, Ank3, Ankrd12, Anks1b, Ap3b2, Apc, Apc2, Arhgap20, Arpp21, Atat1, Atcay, Atp1a3, B3galt1, B3gat1, BC029214, Bdh1,
Bmerb1, Brinp2, Btbd8, C2cd2l, C77370, Cacna1d, Cdh11, Cdh13, Cdh8, Cdk5r1, Celf4, Celf5, Cemip, Chl1, Chrna7, Cnih2, Cnrip1, Cntn1, Cplx1, Crim1, Crtac1, Ctnnd2, Dclk1, Dcx, Dgki,
Diras1, Disp2, Dlgap1, Dlx1, Dnajc6, Dnm3, Dock9, Dpysl3, Dscam, Edil3, Elavl3, Epb41l1, Fam135b, Fam20c, Fry, Rufy3, Gabbr2, Gabrb3, Gdap1, Gdap1l1, Gfod1, Gfra4, Glcci1, Glra2, Gm10263,
Gm10288, Gm12254, Gm12663, Gm14270, Gm18733, Gm20482, Gm20708, Gm28374, Gm28437, Gm5739, GM9864, Gpr22, Gria1, Gria3, Gria4, Grik3, Grin1, Grin2b, Grina, Grm5, Gvin2, Hba-a1, Hba-a2, Hbb-bs, Hbb-bt,
Hcn1, Hecw1, Hivep2, Hs3st4, Hs6st2, Igfbp3, Ina, Iqcc, Itsn1, Jakmip1, Jakmip2, Kcna2, Kcnq2, Kcnq3, Kctd12, Khdrbs2, Kif5a, Kifap3, Kitl, Klf7, Klhl8, Ldb2, Lhx6, Lmo3, Lonrf2,
Lratd1, Lrfn5, Lrrc7, Lrrtm1, Lrrtm4, Lsm11, Map2, Mapk10, Mapre2, Mapt, Mcf2l, Mef2c, Mllt11, Mmp24, Myt1l, Nap1l3, Nav3, Nbea, Ncam1, Ndnf, Ndrg4, Neto1, Nicn1, Nmnat2, Nr4a3,
Nrp1, Nrxn3, Ntm, Nxph1, Nyap2, Pak5, Pcdh8, Pcdh9, Pcdha11, Pcdhga6, Pde4d, Pde4dip, Pdp1, Pdzrn3, Phactr3, Pou3f1, Pou3f2, Pou6f1, Ppfia2, Ppp1r13b, Ppp1r14c, Ppp1r16b, Ppp2r2b, Psd, Ptprn2,
Ptpro, Pttg1, Pxdc1, Rab3a, Rab3c, Rabgap1l, Rbfox1, Reep1, Reep5, Reps2, Rgs6, Rims1, Rims4, Robo1, Robo2, Rorb, RP23-325D10.3, Rps18-ps5, Rps18-ps6, Rps2-ps6, Rtn1, Runx1t1, Rusc1, Ryr3, Satb2,
Scg3, Scn2a, Sema3c, Sema6d, Septin5, Sestd1, Sez6l2, Sgip1, Shtn1, Slc1a1, Slc6a17, Slc8a1, Slitrk1, Smarca2, Smpd3, Snap25, Snap91, Sox5, Spire2, Spock1, Sptbn2, St8sia1, Stat2, Stmn2, Stmn3,
Stx1b, Stxbp1, Svop, Sybu, Syt4, Tagap, Tanc2, Taok3, Tenm2, Tmem178b, Tmem229b, Tnfrsf21, Tnr, Tox, Trim67, Trim9, Trpc3, Ttll1, Tub, Tuba1a, Ube2ql1, Unc79, Usp29, Wdr47, Wsb2
